Organism: Homo sapiens
Source: Enrichr library LINCS L1000 Chem Pert
Set type: genes differentially expressed after treatment with a drug or compound
Resource: https://clue.io/

Up-regulated or higher (79):
ADA AFF1 AQP3 ASS1 ATF5 AURKA BRD8 C1orf115 C1QB CCNB1 CCNG2 CFB CKS2 CRYAB CRYZ CTSH CXCL13 DAPK1 DCN DDIT4 DHCR24 DLG5 DNAJB1 DVL3 EFHD1
EGFL6 EIF4B ENPP2 EPAS1 FDFT1 FLRT3 FXR1 GAS1 GLUL GOLGB1 GPM6B HMGCS1 HSPA1A HSPA8 HSPB1 HSPD1 HSPH1 IDI1 IGFBP3 INSR KDELR3 KIF20A KLHDC10 KLHL24 KRT19
LAMP3 LIMCH1 LSS MAGED1 MSMO1 MXD4 MYH10 MYL9 NEBL NMU NSDHL NUCB2 NXN OBSL1 OLFML3 P4HA2 PPP1R16B RCN1 SECISBP2L SF3B1 SIK1 SLC39A6 SQLE ST3GAL5 TARP
TCF7L2 TSPAN13 WFS1 ZNF91

Down-regulated or lower (96):
NT5E, HPCAL1, TFF3, IER3, PHLDA1, GSAP, PCOLCE2, PTPRZ1, GINS2, EREG, SPRY2, RPIA, ADRB2, SERPINE2, FOSL1, MCM5, MCM7, CD58, LIF, MCM2, CEACAM5, MCM3, GEM, MTMR11, SERTAD2,
SFRP4, ENO1, PCSK1, PLAUR, DUSP6, SPP1, AREG, WWTR1, KLF4, PHLDA2, RNF128, MCM6, SOX9, DTL, PRIM1, CEP170, RXYLT1, CD44, ITGA6, SLC16A3, GATM, AMIGO2, NTRK2, BRCA1, MYBL1,
DLX2, SNAI2, MCM4, PNP, STX1A, ICMT, LOXL1, DDB2, COMP, DHFR, SORL1, TM4SF1, PCNA, EPHA2, SH2B3, MMP1, MTSS1, CCND1, RRS1, EPHB2, TKTL1, KLF10, EIF5A, MCL1, PTHLH,
SLC20A1, TNFRSF12A, ELK3, AXL, HMGA1, FUT8, PLAU, DNMBP, SERPINE1, JUN, STX3, MYBL2, CDCP1, PAQR4, MAP1B, DUSP5, POLE2, IMPA2, F2RL1, ELOVL6, ETV1

Gene list: LJP006 MDAMB231 24H-geldanamycin-0.37
